LJP006 A375 24H-GDC-0941-1.11
Homo sapiens, Enrichr library LINCS L1000 Chem Pert

Set type: genes differentially expressed after treatment with a drug or compound
Resource: https://clue.io/

Up-regulated or higher (128):
ACSL5, ADD3, AHNAK2, ANXA4, ARMCX1, ASPN, ATP9A, BEX4, C1RL, CAPN3, CCNB1IP1, CD55, CDKN1B, CELF2, CES2, CFB, COL14A1, COL8A2, CPQ, CTNND1, CTSK, DCN, DCT, DIP2C, DKK3,
ECM1, EFNA1, EPHA3, ETHE1, F2RL1, FABP1, FCGBP, FRZB, GDF15, GNG11, GPNMB, GPRASP1, GPX2, GREM1, GSDMB, GSN, GSTT1, H2AC6, H2BC5, HDAC9, HES1, HLA-DPA1, HMGA1, HMGA2, HNMT,
IGF1R, LAMA4, LETMD1, LGALS3BP, LGALS4, LOC100272216, LXN, LYZ, MAFF, MANSC1, MEST, MET, MFAP2, MFAP5, MGAT4B, MTMR11, MTSS1, MVP, MX2, MXI1, MXRA5, NEAT1, NELL2, NPDC1, NPIPB3,
NR4A2, NT5E, NUPR1, OLFM4, ORAI3, PARVA, PDCD4, PDGFD, PLCB4, PLEKHA5, PLK2, PPFIBP2, PROS1, PSD3, PSMB8, PYCARD, RHOV, RNASE4, RNF128, SATB1, SEMA3C, SERPINF1, SLC25A6, SLC67A1, SNAI2,
SPATA20, SPINK1, SPOCK1, SPRY1, SQSTM1, SRPX, SSPN, SST, STX1A, SULF1, SULT1A1, SUPV3L1, TCEAL4, TCF7L2, TFAP2A, TFPI2, TGFBI, TGIF1, THBS3, TIMP3, TM4SF1, TOX3, TP53, TPP1, TPPP3,
TSPAN4, TSPO, WFDC1

Down-regulated or lower (91):
- ACSL1 (acyl-CoA synthetase long chain family member 1)
- ANP32E (acidic nuclear phosphoprotein 32 family member E)
- ASF1B (anti-silencing function 1B histone chaperone)
- ASPM (assembly factor for spindle microtubules)
- ATAD2 (ATPase family AAA domain containing 2)
- AURKA (aurora kinase A)
- BIRC5 (baculoviral IAP repeat containing 5)
- BUB1 (BUB1 mitotic checkpoint serine/threonine kinase)
- CCNA2 (cyclin A2)
- CCNF (cyclin F)
- CDC20 (cell division cycle 20)
- CDC25A (cell division cycle 25A)
- CDC42 (cell division cycle 42)
- CDC6 (cell division cycle 6)
- CDKN3 (cyclin dependent kinase inhibitor 3)
- CENPA (centromere protein A)
- CENPE (centromere protein E)
- CENPU (centromere protein U)
- CEP55 (centrosomal protein 55)
- CHI3L2 (chitinase 3 like 2)
- CHN1 (chimerin 1)
- CKS2 (CDC28 protein kinase regulatory subunit 2)
- CLU (clusterin)
- CSTA (cystatin A)
- DBF4 (DBF4-CDC7 kinase regulatory subunit)
- DDIT4 (DNA damage inducible transcript 4)
- DHRS2 (dehydrogenase/reductase 2)
- DLGAP5 (DLG associated protein 5)
- DTL (denticleless E3 ubiquitin protein ligase adapter)
- ECT2 (epithelial cell transforming 2)
- FEN1 (flap structure-specific endonuclease 1)
- GCLM (glutamate-cysteine ligase modifier subunit)
- GINS1 (GINS complex subunit 1)
- GINS2 (GINS complex subunit 2)
- GINS3 (GINS complex subunit 3)
- HBB (hemoglobin subunit beta)
- HJURP (Holliday junction recognition protein)
- HOPX (HOP homeobox)
- HSPA14 (heat shock protein family A (Hsp70) member 14)
- HSPA1A (heat shock protein family A (Hsp70) member 1A)
- ITGAE (integrin subunit alpha E)
- KIF14 (kinesin family member 14)
- KIF18B (kinesin family member 18B)
- KIF20A (kinesin family member 20A)
- KIF23 (kinesin family member 23)
- KRT14 (keratin 14)
- LMNB1 (lamin B1)
- LTF (lactotransferrin)
- MAD2L1 (mitotic arrest deficient 2 like 1)
- MAP7 (microtubule associated protein 7)
- MCM10 (minichromosome maintenance 10 replication initiation factor)
- MKI67 (marker of proliferation Ki-67)
- MLLT11 (MLLT11 transcription factor 7 cofactor)
- MMP9 (matrix metallopeptidase 9)
- MSX1 (msh homeobox 1)
- MYBL1 (MYB proto-oncogene like 1)
- MYBL2 (MYB proto-oncogene like 2)
- NCAPG (non-SMC condensin I complex subunit G)
- NCAPG2 (non-SMC condensin II complex subunit G2)
- NUSAP1 (nucleolar and spindle associated protein 1)
- PBK (PDZ binding kinase)
- POLE2 (DNA polymerase epsilon 2, accessory subunit)
- RAD54B (RAD54 homolog B)
- RBM38 (RNA binding motif protein 38)
- RFC3 (replication factor C subunit 3)
- RFC5 (replication factor C subunit 5)
- RGS2 (regulator of G protein signaling 2)
- RRM2 (ribonucleotide reductase regulatory subunit M2)
- S100A8 (S100 calcium binding protein A8)
- S100A9 (S100 calcium binding protein A9)
- SDF2L1 (stromal cell derived factor 2 like 1)
- SESN1 (sestrin 1)
- SFN (stratifin)
- SHCBP1 (SHC binding and spindle associated 1)
- SLC2A5 (solute carrier family 2 member 5)
- SLC39A8 (solute carrier family 39 member 8)
- SLPI (secretory leukocyte peptidase inhibitor)
- SPARCL1 (SPARC like 1)
- SPC25 (SPC25 component of NDC80 kinetochore complex)
- SRGN (serglycin)
- SUV39H1 (SUV39H1 histone lysine methyltransferase)
- TACSTD2 (tumor associated calcium signal transducer 2)
- TIPIN (TIMELESS interacting protein)
- TOP2A (DNA topoisomerase II alpha)
- TPX2 (TPX2 microtubule nucleation factor)
- TRIP13 (thyroid hormone receptor interactor 13)
- TTK (TTK protein kinase)
- TUBB6 (tubulin beta 6 class V)
- TUBG1 (tubulin gamma 1)
- UCHL1 (ubiquitin C-terminal hydrolase L1)
- YKT6 (YKT6 vesicular SNARE protein)
